Set: CPC006 VCAP 6H-pnu 74654-80.0
Species: Homo sapiens
Database: Enrichr library LINCS L1000 Chem Pert
Set type: genes differentially expressed after treatment with a drug or compound
Resource: https://clue.io/

Up-regulated or higher (80):
LHCGR ANK1 ZSCAN5A CFAP68 TCP11L1 NPRL3 ELOC EIF4B EML3 HEMK1 TFCP2 ABCA5 ATAD2 ABCA6 DNAJC4 PGGT1B EPHA7 ZZEF1 PRB1 ZSWIM1 TMEM230 CNPPD1 ITGB2 CYLD ALMS1
ZNF148 CNTN1 EDA DNTTIP2 CENPC KBTBD11 DOCK6 ZNF787 ATP2B3 KCND3 PWP1 DCAF11 CAPRIN1 INVS ACTL7A DICER1 ETHE1 CRLF3 CDC14B AURKA ENPP1 ZNF862 MARK1 ZNHIT3 CD80
HLA-DRA HDC ARPC2 AAK1 SKIC2 TRIM3 ZSCAN12 PPARG FBXO11 FUBP1 IGHM ZSCAN16 CASC3 ITGA8 HSPH1 APMAP HOMER2 EDEM2 OGT PKP1 PRNP PTK2B RNF34 MELK ASMT
ATP5MJ ARIH2 GORASP2 KCNJ12 ATG12

Down-regulated or lower (44):
- ABCE1 (ATP binding cassette subfamily E member 1)
- ACBD3 (acyl-CoA binding domain containing 3)
- ACSBG1 (acyl-CoA synthetase bubblegum family member 1)
- AGGF1 (angiogenic factor with G-patch and FHA domains 1)
- AGL (amylo-alpha-1,6-glucosidase and 4-alpha-glucanotransferase)
- AKT3 (AKT serine/threonine kinase 3)
- ANAPC5 (anaphase promoting complex subunit 5)
- ANKRD12 (ankyrin repeat domain 12)
- AOAH (acyloxyacyl hydrolase)
- ARHGAP28 (Rho GTPase activating protein 28)
- ASIC2 (acid sensing ion channel subunit 2)
- ASPH (aspartate beta-hydroxylase)
- ATP6V1D (ATPase H+ transporting V1 subunit D)
- ATP8B2 (ATPase phospholipid transporting 8B2)
- CA12 (carbonic anhydrase 12)
- CACYBP (calcyclin binding protein)
- CBFA2T2 (CBFA2/RUNX1 partner transcriptional co-repressor 2)
- CETP (cholesteryl ester transfer protein)
- CHRDL1 (chordin like 1)
- CLPX (caseinolytic mitochondrial matrix peptidase chaperone subunit X)
- DLGAP1 (DLG associated protein 1)
- DSG2 (desmoglein 2)
- EP400 (E1A binding protein p400)
- ETF1 (eukaryotic translation termination factor 1)
- GNA11 (G protein subunit alpha 11)
- GNPDA1 (glucosamine-6-phosphate deaminase 1)
- GPLD1 (glycosylphosphatidylinositol specific phospholipase D1)
- H4C4 (H4 clustered histone 4)
- KEAP1 (kelch like ECH associated protein 1)
- NAXD (NAD(P)HX dehydratase)
- NOTCH1 (notch receptor 1)
- NTRK2 (neurotrophic receptor tyrosine kinase 2)
- OXCT1 (3-oxoacid CoA-transferase 1)
- POLD4 (DNA polymerase delta 4, accessory subunit)
- PPIL2 (peptidylprolyl isomerase like 2)
- RABGAP1L (RAB GTPase activating protein 1 like)
- S100A13 (S100 calcium binding protein A13)
- SRPK1 (SRSF protein kinase 1)
- SRPRB (SRP receptor subunit beta)
- STMN1 (stathmin 1)
- TERF2IP (TERF2 interacting protein)
- TES (testin LIM domain protein)
- TP53BP1 (tumor protein p53 binding protein 1)
- WASF3 (WASP family member 3)
